# Elagolix sodium_NCI-H460

Organism: Homo sapiens
Source: Harmonizome dataset Tahoe Therapeutics Tahoe 100M Perturbation Atlas
Set type: drug perturbation
Association: gene-drug perturbation associations by differential expression of gene following drug perturbation
Measurement: gene expression by RNA-seq

Elagolix sodium perturbation in NCI-H460 cell line (Tahoe Therapeutics)

Increased expression (100):
- PITPNC1 (phosphatidylinositol transfer protein cytoplasmic 1)
- GRAMD1B (GRAM domain containing 1B)
- ACTG1 (actin gamma 1)
- MT2A (metallothionein 2A)
- HSPA8 (heat shock protein family A (Hsp70) member 8)
- MAML3 (mastermind like transcriptional coactivator 3)
- IMMP2L (inner mitochondrial membrane peptidase subunit 2)
- PRELID2 (PRELI domain containing 2)
- ADARB2 (adenosine deaminase RNA specific B2 (inactive))
- EEF2 (eukaryotic translation elongation factor 2)
- DISP1 (dispatched RND transporter family member 1)
- HSP90AA1 (heat shock protein 90 alpha family class A member 1)
- LOC112694756 (uncharaterized LOC112694756)
- TM4SF1 (transmembrane 4 L six family member 1)
- GPRC5A (G protein-coupled receptor class C group 5 member A)
- HLA-C (major histocompatibility complex, class I, C)
- ADGRD1 (adhesion G protein-coupled receptor D1)
- HSP90AB1 (heat shock protein 90 alpha family class B member 1)
- ITGA2 (integrin subunit alpha 2)
- ANXA2 (annexin A2)
- RPL7A (ribosomal protein L7a)
- RAB3B (RAB3B, member RAS oncogene family)
- AUTS2 (activator of transcription and developmental regulator AUTS2)
- SRRM2 (serine/arginine repetitive matrix 2)
- RPL17-C18orf32 (RPL17-C18orf32 readthrough)
- RBFOX1 (RNA binding fox-1 homolog 1)
- CDH13 (cadherin 13)
- PTPRN2 (protein tyrosine phosphatase receptor type N2)
- DPYSL2 (dihydropyrimidinase like 2)
- ADARB1 (adenosine deaminase RNA specific B1)
- HDAC4 (histone deacetylase 4)
- N4BP2L2 (NEDD4 binding protein 2 like 2)
- CADM2 (cell adhesion molecule 2)
- AEBP2 (AE binding protein 2)
- PTPRG (protein tyrosine phosphatase receptor type G)
- CTNNAL1 (catenin alpha like 1)
- PRDX1 (peroxiredoxin 1)
- FBXL7 (F-box and leucine rich repeat protein 7)
- GPAT3 (glycerol-3-phosphate acyltransferase 3)
- NFE2L2 (NFE2 like bZIP transcription factor 2)
- EEF1A1 (eukaryotic translation elongation factor 1 alpha 1)
- PCDH9 (protocadherin 9)
- FRY (FRY microtubule binding protein)
- CFLAR (CASP8 and FADD like apoptosis regulator)
- RPS23 (ribosomal protein S23)
- NIBAN2 (niban apoptosis regulator 2)
- RPS29 (ribosomal protein S29)
- PTPRM (protein tyrosine phosphatase receptor type M)
- RPL13A (ribosomal protein L13a)
- LINGO2 (leucine rich repeat and Ig domain containing 2)
- SLFN5 (schlafen family member 5)
- SMOX (spermine oxidase)
- HSPD1 (heat shock protein family D (Hsp60) member 1)
- LRMDA (leucine rich melanocyte differentiation associated)
- PPFIA4 (PPFI scaffold protein A4)
- DYNC1H1 (dynein cytoplasmic 1 heavy chain 1)
- HEATR5A (HEAT repeat containing 5A)
- EIF4H (eukaryotic translation initiation factor 4H)
- ZNF516 (zinc finger protein 516)
- PLCB4 (phospholipase C beta 4)
- MAPK8 (mitogen-activated protein kinase 8)
- RPS20 (ribosomal protein S20)
- RNF213 (ring finger protein 213)
- NCOA1 (nuclear receptor coactivator 1)
- SLC25A6 (solute carrier family 25 member 6)
- WWOX (WW domain containing oxidoreductase)
- PYGL (glycogen phosphorylase L)
- PTPN14 (protein tyrosine phosphatase non-receptor type 14)
- NRIP1 (nuclear receptor interacting protein 1)
- STX8 (syntaxin 8)
- CCNY (cyclin Y)
- AHNAK2 (AHNAK nucleoprotein 2)
- B3GALNT2 (beta-1,3-N-acetylgalactosaminyltransferase 2)
- TSC22D1 (TSC22 domain family member 1)
- MT1X (metallothionein 1X)
- CFAP44 (cilia and flagella associated protein 44)
- CMSS1 (cms1 ribosomal small subunit homolog)
- CCT4 (chaperonin containing TCP1 subunit 4)
- CMIP (c-Maf inducing protein)
- SMOC1 (SPARC related modular calcium binding 1)
- CPLANE1 (ciliogenesis and planar polarity effector complex subunit 1)
- CTIF (cap binding complex dependent translation initiation factor)
- NUMB (NUMB endocytic adaptor protein)
- FBXL17 (F-box and leucine rich repeat protein 17)
- R3HDM2 (R3H domain containing 2)
- CREM (cAMP responsive element modulator)
- WWTR1 (WW domain containing transcription regulator 1)
- ARL15 (ARF like GTPase 15)
- MTAP (methylthioadenosine phosphorylase)
- RCC1 (regulator of chromosome condensation 1)
- GPC5 (glypican 5)
- TBL1X (transducin beta like 1 X-linked)
- SUMF1 (sulfatase modifying factor 1)
- GADD45A (growth arrest and DNA damage inducible alpha)
- ARHGAP21 (Rho GTPase activating protein 21)
- MDM2 (MDM2 proto-oncogene)
- UBE2G2 (ubiquitin conjugating enzyme E2 G2)
- KMT2A (lysine methyltransferase 2A)
- EXOC6B (exocyst complex component 6B)
- KIAA1328 (KIAA1328)

Decreased expression (100):
COL5A2, HSP90B1, RASSF8, GDA, FNDC3B, LIMCH1, NAMPT, SEMA3A, ZEB2, TRIO, ZC3HAV1, EPB41L3, PDLIM5, SMYD3, PDE4D, TFPI, ELL2, HSPA5, MYOF, EFNA5, P3H2, IGFBP3, COPA, SLC39A8, PTMA,
SPAG9, FNDC3A, DCBLD2, ASPH, VIM, ABL2, SAMD4A, SRGAP1, TMSB10, RBMS3, ATP2B1, KMT2C, SLC38A2, CD109, CANX, PHLDB2, RBPJ, TNFAIP3, CNOT2, ASH1L, PGK1, NEK7, TGFBR1, NPAS2, HERC4,
CSGALNACT1, CRIM1, ATAD1, KYNU, SLC7A2, HLA-B, SERPINE2, PTEN, TENT5A, P4HB, NUCKS1, GOLGA4, CXCL8, SCD, RBM39, PDIA3, AGTPBP1, DNER, PTPN12, MCL1, NRCAM, IL6, DGKD, USP34, SOD2,
ESYT2, CYP1B1, SLC7A11, PDIA6, CD55, IFIH1, SBF2, PSD3, NBEAL1, ADAMTS6, MAP4K4, WARS1, MGAT5, UBE2H, BIRC6, RICTOR, ATP13A3, LAMB1, PHLDA1, TXNRD1, S100A6, CTBP2, RAB1A, PALLD, ABLIM1
